# MAT1A

Organism: Homo sapiens
Source: Harmonizome dataset LINCS L1000 CMAP CRISPR Knockout Consensus Signatures
Set type: gene perturbation
Association: gene-gene associations by differential expression of gene A following perturbation of gene B
Measurement: gene expression by L1000 assay

methionine adenosyltransferase I, alpha. This gene catalyzes a two-step reaction that involves the transfer of the adenosyl moiety of ATP to methionine to form S-adenosylmethionine and tripolyphosphate, which is subsequently cleaved to PPi and Pi. S-adenosylmethionine is the source of methyl groups for most biological methylations. The encoded protein is found as a homotetramer (MAT I) or a homodimer (MAT III) whereas a third form, MAT II (gamma), is encoded by the MAT2A gene. Mutations in this gene are associated with methionine adenosyltransferase deficiency. [provided by RefSeq, Jul 2008] (NCBI Entrez Gene Database, 4143)

Increased expression (250):
RPS4Y1, SRC, HEY1, LAMP5, KDM5D, TBXA2R, MARCKSL1, SORD, NAV2, EIF1AY, FGFR3, SLC27A2, NEBL, RFC5, PRR7, LMNB1, KCNJ15, AHCY, VCAM1, PUF60, DHFR, PCNA, ZMIZ2, MSMB, IGFBP2,
AKR7A2, DDX3Y, CEMIP, SLC47A1, NETO2, GLDC, MAMLD1, ALDH4A1, LIG1, CNPY3, XPO7, SPEN, SPOCK1, FKBP10, AOPEP, LUM, NQO1, PPP1R13B, PCP4, PDE4D, TM9SF3, FOXC1, CDC20, NSMF, RB1,
QPCT, COL18A1, CCN2, TBX2, SPOCK2, ID1, TRIM28, DCT, KIF20A, RAI14, CYBA, EPHA4, BIRC5, MYBL1, CRLF1, FASN, SLC6A8, ATP6V0E2, SOSTDC1, PFN2, LRP4, HAMP, SLC39A4, KAZN, DNAJA3,
ADCY1, ACD, KCNN2, GINS1, ASCL1, SEMA4C, PKD1P1, DCXR, TMEM158, BGN, FERMT1, SOX9, FAM171A1, AEBP1, ADGRG6, PHB2, MCM4, RRBP1, PYGB, NDRG3, CDH2, EPB41L1, CNNM3, GGA1, SF3A2,
MID1, IARS2, MFAP3L, CPS1, STAP2, CTPS1, PRMT1, DENND2B, BBOX1, HELLS, SELL, RELB, ABCC1, ARHGAP6, CA12, PRC1, CCN3, PASK, RASGRP1, PEBP1, MOK, CROCCP2, ARHGEF10, WFDC1, DACH1,
KIF11, PLXNA1, SPR, GPM6B, GPC1, NCAPG2, PKIA, CX3CL1, LTBP2, NCAM1, UBE2S, DHTKD1, CEP55, CHKB, PGLS, SHLD2, VPS51, TAF15, NEFH, RHOB, L1CAM, SEMA5A, DDAH1, FCGBP, FOXM1,
PRF1, SLC15A2, SLC44A4, DDX11, ECE1, GPI, SLC2A4RG, PAN2, GLRX5, SRRT, POU4F1, TBL1X, CENPF, CYFIP1, NKX3-1, DHRS3, MBOAT2, DPYSL3, PTBP1, KLK2, KIF4A, CD96, BHMT, BRCA1, RPA2,
BANK1, EEF1D, ACTN1, MBOAT7, AKT3, HOXC6, ADGRA3, ARHGEF10L, SIGIRR, APMAP, KRT5, BOP1, AHSG, MTCH2, SEMA4G, PLCB3, GANAB, LILRA4, ENTPD6, H2AZ2, BAX, BCAS1, VIPR1, PRSS21, MAOB,
MCM5, ZBTB18, CSF2RB, ATP8A1, TBC1D8, SLC3A1, YTHDF1, LCAT, NUCKS1, EFHD1, PF4, NSDHL, BAALC, FCN3, ARG1, EEF1A2, C2CD5, SCRIB, GZMB, F12, FANCI, ALDH5A1, ACTN4, PLEKHB1, LDLRAD4,
MAN1C1, DDRGK1, CRIP2, KHSRP, AKR1D1, CHPT1, NR2F2, PPM1H, SPARC, NRIP3, TCIRG1, ATRN, BHLHE41, SEPTIN9, KIF18B, HOXC10, NDRG2, NPIPA1, DYNC1H1, HTRA1, PTCH1, IMPDH2, ZBED1, APOBEC3G, PATZ1

Decreased expression (250):
ATF3, XIC, FABP4, SELENOP, G0S2, S100A9, SCGB1D2, ASS1, CD36, DNAJB9, MGLL, CASP10, TNFSF10, GLRX, CTSG, PLAU, GOLM1, GRB7, LY96, MFAP4, NCK1, CRABP2, HOPX, ADH1B, PELI1,
RNASE1, PEG3, SCGB2A2, S100A8, SPINK1, BEX4, HSPB8, NUCB2, CITED2, SPINK2, SPARCL1, SCGB2A1, MFAP5, GARS1, H1-2, CFD, ADIPOQ, BEX3, CD55, H2BC12, H2AC6, COL15A1, HERPUD1, TFPI2, PPIC,
CDA, REG1A, TRIB3, DDIT3, REXO2, GOLT1B, CLEC2B, CEACAM6, IGF1, ASPH, CFH, NR4A2, PELO, UFM1, POSTN, CXCL14, ELL2, ANK2, GLIPR1, PDZK1IP1, CAV1, CLDN7, GULP1, SLC7A7, HBP1,
FKBP11, ASNS, E2F2, GPNMB, FRS2, H2BC5, SERINC1, FBXL5, IFNGR1, CYP1B1, TTN, SEC24D, PALLD, PCSK5, THBS4, MECOM, EGR2, KDM6A, CLDND1, GAL, IL6, SLPI, IFI27, PRSS8, TRAM1,
RRAGD, PRKAR2B, COMMD10, CCND2, PLA2G2A, PDGFD, CXCL8, IL32, EDEM1, MCL1, IL1RN, MBL2, RAB9A, SPRY1, ENPEP, NUPR1, H2BC9, GDE1, STK17A, GFPT1, PLK2, ARMCX3, F2RL1, OSER1, GUSBP3,
C1R, DUSP5, C3, CSTA, TNNT1, CIDEC, SLC31A2, CLEC3B, NRBF2, GPX3, FEM1C, DNAJC10, SYNGR2, COL5A2, GBP2, CRISP3, CPE, PLIN1, TCEAL9, ZNF165, PMAIP1, EMC2, RAB11FIP1, NEU1, PON3,
ETS1, EDEM3, DPT, TMEM70, FN1, BASP1, SUCO, PJA1, MCUB, PDLIM3, BTG1, MAP1LC3B, FMOD, GABARAPL1, TCF4, PRODH, TMEM176B, CFB, CASP4, ITGAM, MSANTD2, LIMA1, LCN2, MIR22HG, SERPING1,
GUK1, ISG20, YPEL5, CYB5A, NDFIP1, TPBG, MDK, SCG5, DLK1, CDKN1A, NCF2, CHAC1, CADPS2, MALL, ODR4, GALNT6, PRDX2, TENT5A, JUNB, MAN2A1, IFI16, XBP1, ANKRD10, KDELR3, FNDC3A,
KLHL41, STXBP6, GTF2B, BLVRB, IRS2, EGR1, TENM3, ARF4, EAPP, FIS1, HYOU1, OGN, SPRR2B, COL14A1, COQ8A, C1QA, RARRES2, PDPN, ZNF652, CRABP1, DHRS7, NAV3, CLIC2, S100A14, CASP1,
DUSP1, CA11, ABCA8, CGRRF1, FKBP14, BCAP29, TSC22D2, KLF4, BET1, BTG3, CDC37L1, ELN, CTH, PSMD12, ANXA1, MS4A4A, CD52, SERPINB1, ITM2A, FGD6, PLAAT4, SERPINI1, RDX, IFT20, SPRR1A

Link: https://ncbi.nlm.nih.gov/gene/4143
